Set: AB-85-JR73_0.01uM
Species: Homo sapiens
Database: Harmonizome dataset NIBR DRUG-seq U2OS MoA Box Gene Expression Profiles
Description: Dose=0.01uM, 4-(3-Pyridin-2-yl)(1H)-pyrazol-4-yl quinoline, TbetaR-I) Inhibitors;Inhibitors of Signal Transduction Pathways;Activin Receptor Like Kinase 5 (ALK5;p38 MAPK Inhibitors targeting TGFBR1, MAPK13 (Novartis, 447966)
Link: https://pubchem.ncbi.nlm.nih.gov/compound/447966
Set type: drug perturbation
Association: gene-drug perturbation associations by differential expression of gene following drug perturbation
Measurement: gene expression by RNA-seq

Increased expression (13):
MYL2, ATP6V0B, TGM2, C11orf86, RPL23, PDZK1IP1, LSM7, KISS1, CRYAB, HDAC5, PSMG3, TIMP1, RPS9

Decreased expression (22):
TMSB4X, TPM1, CRABP2, ADGRG1, PFDN1, CALB2, KRT75, SYS1, PGM1, GLYAT, COA1, CNN1, INKA2, TTC38, DNAJB1, CLU, JPT1, TUBB2B, HENMT1, CLDND1, TAGLN, DHTKD1
